# CPC012 MCF7 6H-spb02137-10.0

Organism: Homo sapiens
Source: Enrichr library LINCS L1000 Chem Pert
Set type: genes differentially expressed after treatment with a drug or compound
Resource: https://clue.io/

Up-regulated or higher (29):
- ADH5 (alcohol dehydrogenase 5 (class III), chi polypeptide)
- APBA1 (amyloid beta precursor protein binding family A member 1)
- APC2 (APC regulator of Wnt signaling pathway 2)
- BAZ2A (bromodomain adjacent to zinc finger domain 2A)
- BBS4 (Bardet-Biedl syndrome 4)
- BMP10 (bone morphogenetic protein 10)
- BTF3P11 (basic transcription factor 3 pseudogene 11)
- C1orf35 (chromosome 1 open reading frame 35)
- C5 (complement C5)
- CCDC144A (coiled-coil domain containing 144A)
- CDH3 (cadherin 3)
- CEP104 (centrosomal protein 104)
- CEP76 (centrosomal protein 76)
- COL4A3 (collagen type IV alpha 3 chain)
- COLGALT2 (collagen beta(1-O)galactosyltransferase 2)
- CPD (carboxypeptidase D)
- DNAH3 (dynein axonemal heavy chain 3)
- ENTREP3 (endosomal transmembrane epsin interactor 3)
- FAM234B (family with sequence similarity 234 member B)
- FLJ42627 (uncharacterized LOC645644)
- GRID2 (glutamate ionotropic receptor delta type subunit 2)
- GRIK1 (glutamate ionotropic receptor kainate type subunit 1)
- HHLA1 (HHLA1 neighbor of OC90)
- NFIB (nuclear factor I B)
- PLCE1 (phospholipase C epsilon 1)
- PTK2B (protein tyrosine kinase 2 beta)
- SNCA (synuclein alpha)
- TCERG1 (transcription elongation regulator 1)
- TLCD3A (TLC domain containing 3A)

Down-regulated or lower (29):
BTN3A3, AQP1, ERC2-IT1, DLGAP4, NALF2, MYDGF, ZNF586, PPP1R12B, CCHCR1, PHC1, NOX5, CTNNA1, MELK, CPNE6, SYNRG, DUSP10, CALU, TSPAN4, NOX4, HLTF, LOC400084, DCP1A, CCDC40, IGHM, HOXB8,
HSPH1, CCDC33, GTF3C5, EID1
